CPC006 EFO27 6H-arachidonyl trifluoro-methyl ketone-80.0
Homo sapiens, Enrichr library LINCS L1000 Chem Pert

Set type: genes differentially expressed after treatment with a drug or compound
Resource: https://clue.io/

Up-regulated or higher (148):
ACKR4, ACTB, ADAMTS7, ADCY2, ADD3, ADH5, ADIPOR1, AFF1, AKAP13, AKAP8L, AMZ2, APEH, APOE, APPBP2, ARID4A, ARIH1, ASIC2, ATP5MJ, AURKA, BAG4, BAP1, BSPRY, C11orf71, C1orf35, C5,
C6orf62, CA4, CA6, CACNB2, CALM3, CAPN10, CAPZA2, CCDC144A, CCDC59, CCHCR1, CCL25, CCNA2, CCND1, CCND2, CD207, CD40, CEP170, CEP97, CIRBP, CLEC16A, CORO1A, CPNE6, CTBP1, CYP46A1, CYP51A1,
DCTD, DICER1, DLEC1, DMWD, DNAI2, DPT, ELAC2, EPB41L1, EPOR, ERG, ESR1, FCGR2A, FKBP1A, FN1, FOXC2, GREM2, GYG2, HAVCR1, HDAC6, HEBP1, HEMK1, HERC6, HIGD1B, HLF, HLTF,
HNF4G, HSP90B1, HSPH1, IGHM, ISOC1, ITGB3, ITIH3, JAKMIP2, KBTBD11, KCNMA1, KERA, KIF18B, KIF5C, LAP3, LHX1, LOX, LOXL1, MAP3K7CL, MAPRE3, MELK, MSX1, MTERF4, NPTN, NPTX1, NR0B1,
NR0B2, NREP, PHGDH, PKP3, PLS1, PLSCR2, PLXDC1, PLXNA1, PODXL, POLD4, PRCP, PTK2B, RAB11FIP2, RAB3GAP1, RAD50, REG1CP, RFPL2, RFX1, RIMS2, RNASEH2A, RPL18, SCNM1, SERPINB3, SIKE1, SLC14A2,
SLC22A1, SLC27A3, SLC29A1, SLC30A10, SLC38A6, SLC3A2, SOD2, SPACA9, SPINK2, SPPL2B, SQLE, SRPK3, SSTR3, TAF7L, TFDP2, TNK2, TP53BP1, TRIM13, UBE2C, UBR7, WFDC8, ZNF329, ZNF586

Down-regulated or lower (41):
- ACKR2 (atypical chemokine receptor 2)
- ACOT7 (acyl-CoA thioesterase 7)
- ALDH6A1 (aldehyde dehydrogenase 6 family member A1)
- AP3D1 (adaptor related protein complex 3 subunit delta 1)
- ARID5B (AT-rich interaction domain 5B)
- ASB1 (ankyrin repeat and SOCS box containing 1)
- ASMT (acetylserotonin O-methyltransferase)
- ATP5MJ (ATP synthase membrane subunit j)
- ATXN7L1 (ataxin 7 like 1)
- BCR (BCR activator of RhoGEF and GTPase)
- BLVRA (biliverdin reductase A)
- CASP1 (caspase 1)
- CCNB2 (cyclin B2)
- CHD3 (chromodomain helicase DNA binding protein 3)
- CHIC2 (cysteine rich hydrophobic domain 2)
- CLINT1 (clathrin interactor 1)
- COL5A1 (collagen type V alpha 1 chain)
- CRYBB1 (crystallin beta B1)
- DAXX (death domain associated protein)
- DBN1 (drebrin 1)
- DHRS2 (dehydrogenase/reductase 2)
- DNAJB1 (DnaJ heat shock protein family (Hsp40) member B1)
- DYNLL1 (dynein light chain LC8-type 1)
- EGFR (epidermal growth factor receptor)
- EIF3M (eukaryotic translation initiation factor 3 subunit M)
- EYA2 (EYA transcriptional coactivator and phosphatase 2)
- FAM162A (family with sequence similarity 162 member A)
- GPAA1 (glycosylphosphatidylinositol anchor attachment 1)
- GPRASP3 (G protein-coupled receptor associated sorting protein family member 3)
- HROB (homologous recombination factor with OB-fold)
- JMJD6 (jumonji domain containing 6, arginine demethylase and lysine hydroxylase)
- KARS1 (lysyl-tRNA synthetase 1)
- KLHL22 (kelch like family member 22)
- KLHL23 (kelch like family member 23)
- MOG (myelin oligodendrocyte glycoprotein)
- OXCT1 (3-oxoacid CoA-transferase 1)
- P2RY13 (purinergic receptor P2Y13)
- PIK3C2B (phosphatidylinositol-4-phosphate 3-kinase catalytic subunit type 2 beta)
- RFX5 (regulatory factor X5)
- RPN1 (ribophorin I)
- STAT5B (signal transducer and activator of transcription 5B)
